Gene set: KCNK2 knockdown 96h PC3
Species: Homo sapiens
Database: Enrichr library L1000 Kinase and GPCR Perturbations
Set type: genes differentially expressed after knockdown, knockout, mutation or overexpression of the named gene
Resource: https://clue.io/

Up-regulated or higher (300):
AANAT, ACADS, ACTA2, ADAM12, ADAM30, ADARB2, AFDN-DT, AGRN, ANKRD40CL, APOA4, APOBEC1, APOL5, ARAP1, ARHGAP19, ARMC7, ASCL3, ASMTL-AS1, ASPSCR1, AVPR1A, BAX, BAZ2A, BCL3, BICDL1, BMP8A, BSDC1,
BTBD18, BTNL2, C1orf35, C1QB, CA7, CACNG5, CAPN10, CARD10, CASS4, CAT, CATSPERG, CCDC57, CCNG2, CCT8L2, CD79B, CDHR2, CDK5R2, CDKN2A-AS1, CEBPD, CEP250, CHMP5, CHRNA4, CHRNA6, CLCN2, CLDN11,
CLTB, CRB1, CRYGA, CRYGD, CSF3, CSPP1, CST8, DAXX, DCAF13, DCLK2, DCUN1D2, DDX18, DDX43, DENND6B, DERL1, DGCR6L, DGKG, DISC1, DMAC2, DMTF1, DNAH3, DRD2, DUSP21, DYNC2I1, ECE1,
ECE2, EIF2B5, EIF2S2, ENAH, ENOX1, EP400, EPB41L4A, ETV3, FAM182B, FDX1, FER1L4, FGF16, FNBP4, FRMD1, FRMD8, FSCN1, FSD1, FUBP1, FUCA1, GABRQ, GATA1, GATA2, GGT1, GIP, GLRA2,
GMIP, GNAQ, GNAT2, GPR173, GPR4, GPR6, GPRC5B, GRIP1, GRK5, GTF3C3, GTF3C5, GTPBP1, GUCY2F, GYPB, H1-1, H2AC18, H3C10, H3C8, HAPLN2, HBE1, HCN4, HES1, HP1BP3, HRH3, HROB,
HS2ST1, HSPA9, IFNB1, IL18BP, INO80D, INSL5, IRF2, IRF9, JRK, KANK3, KATNIP, KCNA1, KCNJ5, KCNN1, KIFC3, KLK14, KRTAP1-1, KSR1, LAGE3, LAMP2, LEMD3, LHX1, LHX3, LINC00574, LOC100130741,
LOC100287483, LOC100505870, LOXL3, LRP1, LRRN2, MAP1A, MAPK4, MAS1, MGAT3, MIR600HG, MIR622, MKRN7P, MOB1A, MRPL41, MS4A12, MSX2, MTNR1B, MTRF1L, MTSS2, MUC13, MYBPC3, MYL9, NCR2, NFKBIA, NGB,
NGLY1, NHLH1, NOD1, NOL8, NOS1, NPHP1, NPR3, NRIP2, NSD3, OR10H1, OR2C1, OSBP, P4HA2, PAPPA2, PATJ, PCBP2, PCDHA10, PCDHB1, PDYN, PFKFB2, PGAP3, PHF2, PHLDA2, PLIN3, PLXNA1,
PLXNB2, POLRMT, POMT2, PPARG, PPP6R2, PRAMEF12, PRDM11, PRDM12, PRKCD, PROP1, PRPSAP1, PRX, PSMD5, PTMS, RAB6B, RAP1GAP, RAPGEF3, RBM12B-AS1, RBM5, RBM7, RBPJL, REPS1, RET, RNF122, RNF31,
ROBO4, RPL37A, RPL3L, RPS16, RRP8, RRS1, RUNX1, RUNX2, RYK, SAFB2, SARDH, SATB2, SEC14L3, SEMA6B, SEMA7A, SLC14A2, SLC25A23, SLC27A2, SLC35A1, SLC6A9, SLC9A3, SOCS3, SOX4, SPI1, SRP19,
SSX3, STX7, SUGP1, SYF2, SYNGR1, TADA2A, TBC1D12, TBPL1, TCF25, TCP10L3, TENM4, TFIP11, TGM5, THOC1, TICAM1, TIMP2, TMEM143, TNPO2, TNPO3, TP53BP1, TP53I11, TP63, TRIM31, TRPM3, TRPV5,
TSSK2, UBXN8, UNKL, USP22, VPS11, VWA7, WHRN, XRCC2, XRCC3, YEATS2, YME1L1, ZC3H12A, ZC3H7B, ZCCHC14, ZFP36, ZFTRAF1, ZG16, ZKSCAN1, ZMYND10, ZNF224, ZNF248, ZNF362, ZNF428, ZNRF4, ZSCAN9

Down-regulated or lower (300):
ABCF2, ACE, ACTR10, ADAM2, ADAM5, AGGF1, AKAP7, ALKBH1, ALKBH4, AMOT, AMPH, ANAPC5, ANKRD26, APBB1, ASMT, ASNS, ATG12, BBS7, BFSP2, BIRC3, BMX, BRD7P3, BUB1, C1orf105, CACNA1G,
CACNB2, CARM1, CCDC88C, CCNA2, CCSER2, CD1E, CD81, CDC27, CDC42, CDC42EP2, CDCA3, CENPA, CENPT, CEP57, CHAC1, CHD2, CHST3, CKS2, CLASP2, CLIP4, CNGB3, COX10, COX11, CREB1, CRH,
CRTAP, CSK, CT62, CYP2C19, DCAF17, DDX28, DEPDC1, DERL2, DESI1, DMAC2L, DUSP14, DUSP3, EIF5, ELAC1, ELOVL2, ELP5, ERAP1, ERC1, ERGIC2, ESYT1, F5, FAAP24, FAM120A, FAM86B1, FAM86C1P,
FBXW10B, FGF2, FKRP, FXN, G6PC3, GAB2, GABRG2, GALR1, GFRA1, GLE1, GLUD2, GLYR1, GNPDA1, GOLGA2P5, GOSR2, GTF3A, GZMH, H2AZ1, HCG26, HDGFL3, HEATR3, HIC1, HIKESHI, HIRIP3, HLA-DRA,
HMMR, HPSE2, HUWE1, HYI, IAPP, IFRD1, IGFBP5, IGHG1, IL1RAPL1, IL1RAPL2, ILK, IRGC, ITGAE, KANSL1L, KCNC3, KCNC4, KDM4D, KDM8, KIAA0040, KIAA1661, KIF2C, KLHL22, KLRG1, KRT32, KRT34,
KRT37, KRTAP2-4, LARP4, LBR, LBX1, LDHA, LINC01558, LOC389906, LOC51145, LRAT, LRRC20, LRRC37BP1, LSM2, LY6G6C, MADCAM1, MANEA, MAP2K5, MAPKAPK5, MBNL1, MC5R, MCM3, MCOLN3, MCPH1, MGST3, MIA2,
MMP26, MNAT1, MOXD1, MRPL20, MT1G, MXD3, NCBP1, NCLN, NDUFAF1, NDUFAF5, NEDD8, NOC4L, NPAT, NPM1, NUDT11, NUDT3, NUP85, NUSAP1, ONECUT1, OR1A1, OR3A2, OR7E19P, OSM, OXA1L, PAX2,
PBOV1, PBX1, PCBD1, PCDHGC3, PDCD1LG2, PDE12, PF4V1, PGRMC1, PHKA1, PIK3R4, PIP4K2B, PKMYT1, PLD3, POLR2E, POLR2J2, PPM1A, PPP1R37, PPP2R5E, PRIM2, PRKAA2, PRKACA, PRMT2, PSMD7, RAD51, RAD54B,
RAN, RASA1, RBM15B, RBMY2FP, RCHY1, RECQL5, RETREG2, RFX7, RGS17, RPA1, RPA2, RPL32, RPLP0, RPS12, RPS27, RPS3, RTF2, RTL10, SAGE1, SAYSD1, SCAND2P, SCYL3, SERPINB13, SETD4, SFXN3,
SGCB, SH3TC2, SKIC8, SLC2A10, SLC35E2B, SLC35E3, SLC35F6, SLC5A5, SLC9D1, SLTM, SMAD4, SMIM7, SMO, SNX3, SORBS2, SOS1, SOX2, SP1, SPAG7, SPATA6L, SPRR3, SS18L2, STX10, STX17, STX4,
SZT2, TAF7L, TAPBP, TARDBP, TAS2R7, TBC1D19, TBC1D29P, TBX19, TGM2, THTPA, TIMP1, TINF2, TIPARP, TLCD3A, TM2D1, TMEM50A, TMEM80, TMPO, TNP1, TOP3A, TRA2B, TRAF3, TRIP11, TTPA, TUBGCP4,
UBQLN3, UFC1, USP29, VAT1, WASHC5, WDR73, WRNIP1, XYLB, YY2, ZDHHC18, ZEB1, ZFP36L1, ZFX, ZMYM5, ZNF10, ZNF112, ZNF132, ZNF276, ZNF32, ZNF34, ZNF385D, ZNF623, ZNF671, ZNF695, ZP2
